Organism: Homo sapiens
Source: Enrichr library LINCS L1000 Chem Pert
Set type: genes differentially expressed after treatment with a drug or compound
Resource: https://clue.io/

Up-regulated or higher (124):
ABCA1 ADD3 ADGRA3 ALDH5A1 ANKRD36B ANXA1 AOC1 APOE ATF3 ATP2C1 BAG2 BID BNIP3L C6orf62 CAP2 CAPG CAV1 CCL20 CCN2 CD3D CELF2 CEP350 CES1 CFLAR CPA3
CTNNAL1 CTTN CXCL8 CYBRD1 DEPTOR DLX2 DNMT3B DST EMP3 ETV1 FAM107A FNDC3B FOXC1 FOXD1 G0S2 GNAI1 GOLGA8A GPM6B GRB14 GSDME H1-2 HACD1 HDGFL3 HMGN4 HOMER3
HP HSDL2 ID4 IDO1 IFITM1 IGFBP2 IL2RG IRS1 ITGA4 ITM2A ITM2C KLF9 KLHL24 LAMA3 LAMC2 LAMP3 LOC220594 LOX LRRC17 MEF2C MERTK MXI1 NKTR NME4 NR4A2
PAK1 PBX3 PCDH7 PGGHG PIK3R1 PITPNC1 PLAT PLPP1 PNISR PRDM2 PRKCI PTCH1 PTPN4 PTX3 RCBTB2 RETREG1 RHOBTB3 RHOV ROBO1 RRAGD RRS1 SATB2 SCD SEC14L1 SERPINF1
SLC1A3 SLC26A2 SMC1A ST6GAL1 ST6GALNAC2 STC1 STK10 SYNE3 TCEAL9 TLE2 TNC TNFAIP3 TPBG TRA2A TSPAN7 TTC3 TXNIP XIST ZBTB16 ZBTB18 ZFAND5 ZIC1 ZNF91 ZSCAN18

Down-regulated or lower (114):
TRIL, ACAT1, KDELR2, CHGB, SDC1, HSD17B2, RBBP4, CYP1B1, PDLIM2, AQP3, ZNF217, VAPB, TXLNA, JCHAIN, CDC42, DCK, UBE3C, HLA-DQB1, OPN3, MTHFD2, TM4SF1, CX3CR1, CSTF1, FGG, EIF1AY,
GALE, HOPX, TIMM17B, PLEKHM1, EEF1A2, KRT7, KRT8, DDX3Y, CSRP1, EFNA1, DEGS1, KRT15, ETFA, PSMD3, SLPI, CKS1B, CPNE3, STIP1, TUBA4A, SDC4, GTF2A2, PYCR1, G3BP1, GRB7, UBE2S,
LYZ, KRT18, PRSS2, AKR1B10, SPINT2, SLC12A2, PRUNE2, RBM47, PFKM, PNP, DCN, TSPAN13, BICC1, ANXA7, ACTB, ADO, S100A14, FGB, RRM2, CXCL12, CD24, HSPB1, SMCO4, YBX3, KRT14,
ALCAM, TAGLN2, CCT3, ADGRG6, CAPZA2, BLMH, CLDN7, GDI2, TXNRD1, PCNA, TFAP2C, B4GALT5, ENO1, CSE1L, WWC1, DHCR24, TM9SF3, CLU, ATP2A3, LIMCH1, RIN2, PTPRE, SLC7A5, ATP1B1, CXCL14,
PRDX1, HSPA8, INHBB, KRT19, CD164, XBP1, PSMA7, ORC1, KRT81, DNAJC12, HSPA1A, ILF2, CDK1, HMGN3

Gene set: LJP006 SKBR3 24H-A443654-3.33
